# BRD-U64521890_XMD16-144_HCC515_24_h_1.11_um

Organism: Homo sapiens
Source: Harmonizome dataset LINCS L1000 CMAP Signatures of Differentially Expressed Genes for Small Molecules
Set type: small molecule perturbation
Association: gene-small molecule associations by differential expression of gene following small molecule perturbation
Measurement: gene expression by L1000 assay

Increased expression (37):
N4BP2L2, H4C8, IFI6, SLC16A3, PLCB1, AKAP8L, H2BC12L, H2AC25, ACKR3, EPHX1, MAGEA6, H3C10, H2BC9, H2BC21, H1-2, COL4A5, H2BC7, 1060P11.3, STK10, LDOC1, H2BC8, ISG15, GOLGA8H, PPP1R13B, H2AC8,
H2BC5, FOXD1, MAGEA3, H2BC4, UCHL1, H2BC6, H2BC12, FHL1, H2AC6, GSTM3, ITGAV, NQO1

Decreased expression (90):
A2M, ABLIM1, ADH1B, ALDH1A1, ANXA1, ARL4C, ASPN, C3, CA2, CCL2, CD44, CD74, CEACAM5, CEACAM6, COL15A1, COL3A1, COL8A2, CPA3, CRYBG1, CSF2RB, CXCL1, CXCL14, DCN, DLK1, DTX4,
EIF5, EMP1, FABP5, FBLN1, FGFR1, FSTL1, GAL, GLUL, HBB, HPGD, IGFBP3, JCHAIN, KRT6B, LEF1, LPAR1, LUM, LXN, LYZ, MAPK13, MCM4, MMP12, MMP7, MSH6, MTHFD1, MXRA5,
MYC, NEDD9, NIBAN1, P3H2, PCOLCE, PLAC8, PLIN2, PLS3, POLE2, POSTN, POU2AF1, PRPS2, PYCR1, RAB11FIP1, RAC2, RAD51AP1, RAPGEF5, RARRES2, RGCC, RGS2, S100A7, S100A8, SAMD4A, SCEL, SDC1,
SEMA5A, SERPINB1, SERPINB5, SERPINB9, SERPINE2, SLC39A8, SPRY2, TGM2, TMEM158, TNC, TNFAIP6, TSPAN8, TUBB2A, VSNL1, WFDC1
